Organism: Homo sapiens
Source: Enrichr library LINCS L1000 Chem Pert
Set type: genes differentially expressed after treatment with a drug or compound
Resource: https://clue.io/

Up-regulated or higher (53):
ADD3 BEX3 BST2 C2CD5 CAT CCNA1 CD36 CEBPD CFB CTSK CXADR EIF2AK2 ETV1 GNB5 GOLGA8A GOLGA8B HERC6 HNMT HOXA5 ID2 IFI27 IFI44L IFI6 IFIH1 IFIT3
ISG15 LAPTM4B MBOAT7 MBP MEGF9 MMP7 MX1 NTRK2 P4HTM PBX1 PEG3 PFKM PLK1 PRNP PTCH1 SAT1 SKAP2 SPINK1 SRSF7 ST6GALNAC2 TCFL5 TMT1A TOX3 TUSC3 TXNIP
UBQLN2 USP18 XPO7

Down-regulated or lower (70):
ACLY, ALDH1A3, ANPEP, BHLHE40, BZW2, CA12, CAV1, CAV2, CCN2, CD44, CDA, CDC42EP3, CDH2, CEACAM5, CEACAM6, CNN3, COCH, CSRP2, CYTL1, DDX10, EDN1, EIF5, EPHA2, F2RL1, FABP5,
GATA6, GLIPR1, HAPLN1, HBB, HMGCS1, HMOX1, IER3, IGFBP3, INHBA, ITGA5, JMJD6, LBH, LEF1, LOX, LPAR1, MALL, MMP10, MSMB, NAT1, NEDD9, OXSR1, PCOLCE2, PFKP, PITX1, PLA2G2A,
PMEPA1, POSTN, PRKAG2, PRSS23, PTGER4, PYCR1, RCAN1, SERPINE1, SERPINE2, SLC26A2, SLC2A5, SLC4A4, STK17A, TGFB2, THBS1, TIMP3, TPM1, TPM4, UCHL1, XYLT1

Gene set: LJP009 HA1E 24H-dasatinib-1.11
